Organism: Mus musculus
Source: Enrichr library RummaGEO DrugPerturbations 2025
Set type: genes differentially expressed after treatment with a drug or compound
Resource: https://rummageo.com/

Up-regulated or higher (996):
2510039O18Rik, Abca7, Abcb1b, Abcc1, Abcc3, Abcc4, Abhd6, Abhd8, Acaa2, Acer2, Ache, Ackr5, Acsf2, Acsl4, Acss1, Acta2, Actn4, Adam22, Adamts16, Adcy5, Adcy6, Adcyap1, Add2, Adgrf1, Adgrg1,
Adgrl1, Adora2b, Adprh, Agfg2, Agt, Aif1l, Aldh3b1, Alg10, Alox12, Alpl, Ampd3, Anapc11, Anapc2, Angel1, Angpt4, Angptl3, Ankrd24, Ankrd39, Ankrd45, Ankrd6, Ano8, Ano9, Antxr1, Anxa4, Anxa6,
Ap1m2, Ap3m2, Ap5s1, Apcdd1, Apela, Aplp1, Apmap, Apoa4, Apoc3, Apoe, Aqp2, Arg2, Arhgap33, Arhgap44, Arhgdia, Arhgdig, Arhgef17, Arhgef18, Arnt2, Arrdc1, Arsa, Artn, Asrgl1, Atg16l1, Atp13a4,
Atp2b2, Atp2b4, Atp2c2, Atp4a, Atp6ap2, Atp6v0c, Atp8b1, Avpr2, B3gnt7, B4galt3, Banp, Bbox1, Bcam, Bche, Bdkrb2, Bex3, Bicd2, Blnk, Btc, Btg2, Bzw2, C2cd5, Cables1, Cacnb3, Cadm4,
Cadps2, Calb1, Calb2, Camk1, Camk1g, Camkk1, Capn15, Capn5, Card19, Carhsp1, Casc3, Cask, Casz1, Cav1, Cav2, Cavin1, Cbr1, Ccdc134, Ccdc28b, Ccdc61, Ccdc82, Ccdc92, Ccdc9b, Cd248, Cd24a,
Cd300lg, Cd34, Cd82, Cd9, Cdc42bpg, Cdc42ep1, Cdc42ep4, Cdc42ep5, Cdca4, Cdk14, Cdk18, Cdkn1c, Cdon, Cela1, Cemip, Cenpo, Cep112, Cers4, Cfap77, Chct1, Chkb, Chrdl2, Chst1, Cited4, CKMT1B,
Clasp1, Cldn16, Cldn19, Cldn5, Cldn7, Cldn8, Clec1a, Clic3, Cln3, Clspn, Clu, Cnfn, Cnn1, Cnnm1, Cnot3, Col13a1, Colgalt1, Colgalt2, Coro2b, Cotl1, Cox6a1, Cox6b2, Crabp1, Crb3, Creg1,
Crip1, Crip2, Cry1, Crybg2, Cspg4, Csrp1, Ctf1, Ctsb, Ctsz, Cuedc1, Cuedc2, Cwh43, Cxcl17, Cyb561d1, Cyb5rl, Cpn1, Cyp27b1, Cyp2s1, Cyp39a1, Cyth1, Cytip, Dab1, Dag1, Dagla, Dbn1, Dcaf5,
Dcbld2, Dclre1b, Ddah2, Ddhd2, Dgat1, Dhrs7, Diaph1, Dip2a, Dlg5, Dmpk, Dnm1, Dnm3, Dock7, Dop1b, Dot1l, Gpt, Drap1, Dspp, Dvl1, Dvl2, Dvl3, Edaradd, Efhd1, Efna4, Efnb1,
Ehd2, Ehf, Eif3f, Eif4e3, Eif4ebp1, Eif5a2, Elapor1, Elmo2, Elovl6, Eml2, Endod1, Endov, Eng, Eno2, Enox1, Ensa, Entpd6, Epb41l1, Epb41l3, Epb41l4a, Ephb4, Ephx1, Ephx3, Epn1, Epn3,
Ermp1, Etnk1, Etv4, Eva1b, Eva1c, Evi5l, F12, Fabp1, Fam117a, Fam167b, Fam171a2, Fam234a, Fam234b, Fam3c, Fam53b, Fam89b, Fam98c, Fanca, Fancc, Fastk, Fbxl19, Fbxo44, Fcsk, Fdft1, Fgf12,
Fgfr2, Fhip2b, Fhod3, Flot2, Flvcr1, Flywch2, Frem3, Frk, Fry, Fsd1, Fyb2, Fzd2, Gabra4, Gabrb1, Gadd45b, Galnt12, Gapdhs, Garin5a, Gata2, Gata3, Gc, Get4, Ggh, Gipc1, Gja5,
Gla, Gldc, Glp1r, Gnb1, Gnb2, Gnb5, Gng4, Gnptab, Gns, Gpat3, Gpr108, Gpr135, Gpr162, Gpr39, Gprasp3, Gprc5b, Gpx3, Grb14, Greb1, Grhl2, Grik5, Grip1, Grip2, Gsg1l, Gsk3a,
Gsn, Gsto1, Gstt1, Gtpbp3, Gypc, Gys1, Hacl1, Haghl, Haus4, Haus5, Hcfc1r1, Hcn4, Hdac3, Heg1, Heph, Hesx1, Hfe, Hif1a, Hif3a, Hjurp, Hk1, Hkdc1, Hmg20b, Hmgcs2, Hnrnpa0,
Homer3, Hoxa4, Hoxb6, Hoxb8, Hoxb9, Hoxd10, Hoxd8, Hoxd9, Hpcal4, Hs3st6, Hsd11b2, Hsd3b7, Hspb7, Hspb8, Htra2, Ier2, Igf2bp2, Igfbp7, Igsf8, Il17re, Ildr1, Inf2, Ino80b, Ino80e, Inpp4a,
Inpp5a, Ip6k2, Iqgap1, Iqgap2, Irak4, Irf2bp1, Isyna1, Itga8, Itgb4, Jag1, Jag2, Jak3, Kalrn, Kank2, Kcnab3, Kcnc2, Kcne1, Kcne5, Kcnh2, Kcnip2, Kcnj10, Kcnq1, Kcp, Kctd1, Kctd7,
Kdm4b, KIAA0040, Kif27, Kif3c, Kif5c, Klf2, Klf3, Klhl14, Klhl25, Klhl36, Klk8, Kmt2b, Krt13, Krt14, Krt16, Krt17, Krt18, Krt6a, Krt6b, Krt7, Krt73, Kynu, L1cam, Lad1, Lamc1,
Lamc2, Large2, Ldb1, Lemd2, Lgals3, Lgi3, Lgi4, Lgmn, Lhpp, Limk2, Lin28b, Lix1, Lmbr1, Lmod1, Lpo, Lrch4, Lrrc20, Lrrc75a, Lrrfip1, Lrwd1, Lss, Ltbp3, Ltc4s, Lurap1, Luzp1,
Lypd6, Lzts2, Mab21l3, Maged2, Maml3, Man2a1, Man2b2, Maob, Map2k1, Map3k11, Map3k12, Map3k3, Map3k9, Mapk3, Mapk8ip1, Mapkapk3, Marchf10, Marveld1, Mau2, Max, Lpcat4, Mcm2, Mcoln3, Mcrip1, Mdc1,
Me2, Mecom, Med12l, Med15, Megf9, Mettl21a, Mex3b, Mex3d, Mfap2, Mfap3, Mfge8, Mfsd12, Mgat4a, Mgmt, Mgst1, Mgst3, Micall1, Mif, Mitf, Mknk1, Mmp17, Mogat2, Mpnd, Mpo, Mpp2,
Mpp3, Mpv17l2, Mpzl1, Mpzl2, Mr1, Mreg, Mroh1, Mroh7, Mrtfa, Ms4a2, Msto1, Mtch1, Mthfd1l, Mtnr1b, Muc1, Mustn1, Mxd4, Myh11, Myl9, Myo19, Myo1c, Myo1d, Myo3b, Myo5c, Myof,
Myom2, Mypop, Nagpa, Nbea, Ncbp3, Ncdn, Nckap5l, Nckipsd, Ncoa4, Ncstn, Nde1, Nebl, Necap2, Nectin2, Nes, Net1, Neurl1b, Nfe2l1, Nherf2, Niban1, Niban2, Nipal2, Nkpd1, Nol3, Nos3,
Notch1, Nphp4, Nphs1, Nptn, Nqo1, Nr1i2, Nrbp2, Nrm, Nt5c, Ntrk3, Nudt22, Nup62, Nupr1, Odf4, Olfm1, Optn, Id3, Or51e2, Ormdl3, Osbpl5, P2rx1, P2ry14, Pacs1, Pafah1b3, Pak1ip1,
Pak6, Paox, Papln, Pappa, Paqr5, Parm1, Pbxip1, Pcdhb14, Pcgf2, Pck2, Pcolce, Pcp4l1, Pcsk4, Pde1c, Pde3b, Pdk1, Pdxk, Pdzd4, Pear1, Per1, Pgap2, Pgap3, Pgm1, Pgm5, Phactr1,
Phc2, Phf19, Phlda3, Pi16, Pigt, Pigu, Pik3r3, Pip5k1b, Pitpnm3, Pkdcc, Pklr, Pkm, Pkp1, Pla2g15, Plaur, Plcb4, Plcg1, Plch1, Pld3, Plekha1, Plekha4, Plekhg6, Plin3, Plin4, Pls3,
Plxnb1, Pmaip1, Pmf1, Podxl, Pofut2, Pold2, Rpa2, Ppfia3, Praf2, Prdm16, Prdx4, Prelid2, Prkar1b, Prkx, Prlr, Prmt1, Prodh2, Prpf40b, Prr12, Prr3, Prr5, Prrt1b, Ptges, Ptgs1, Ptgs2,
Ptpn1, Ptpn18, Ptpro, Pxdc1, Pygb, Qsox1, R3hdm4, Rab15, Rab27a, Rab3b, Rab40b, Rabep2, Rabgef1, Rad9b, Radx, Rai2, Rap1gap2, Rap2a, Rarg, Rarres1, Rarres2, Rasd2, Rasl10b, Rassf6, Rbfox3,
Rbm24, Rcan2, Reep4, Reep6, Rgcc, Rgs11, Rgs2, Rgs4, Rgs5, Rhbdl2, Rhbdl3, Rhpn2, Ric8a, Rilpl1, Rin3, Ripor1, Rnaseh2a, Rnd2, Rnf208, Rnf41, Rpl18a, Rpp21, Rps26, Rps5, Rps6ka1,
Rps8, Rrm1, Rspo1, Rusc1, Rusc2, S100a1, S100a13, S100a14, S100g, Sall1, Samd1, Samd14, Samd5, Scaf1, Scamp5, Scand1, Scara5, Scg5, Scn1b, Scnn1a, Scnn1b, Scnn1g, Scube2, Scx, Sdcbp,
Sdk1, Sdk2, Sec14l1, Selenow, Sema3b, Sema3g, Septin4, Septin9, Serpinc1, Serpine2, Setd7, Sfrp1, Sftpb, Sftpc, Sftpd, Sfxn3, Sgk1, Spp1, Sgpp2, Sh2d4a, Sh3bgrl3, Sh3bp1, Sh3bp4, Sh3gl1, Sh3pxd2a,
Shd, Shisa4, Shkbp1, Sidt2, Sipa1l2, Sipa1l3, Slc12a3, Slc12a4, Slc13a4, Slc14a1, Slc16a10, Slc16a5, Slc1a5, Slc25a4, Slc29a1, Slc29a4, Slc2a1, Slc2a4, Slc2a5, Slc2a9, Slc31a2, Slc35f6, Slc35g1, Slc38a2, Slc38a3,
Slc39a5, Slc3a2, Slc41a3, Slc43a2, Slc44a2, Slc44a3, Slc45a3, Slc4a2, Slc4a3, Slc4a8, Slc5a1, Slc5a11, Slc5a9, Slc68a1, Slc7a5, Slc7a6, Slc7a8, Slc8a1, Slc9a1, Slc9a4, Slco4a1, Smad6, Smarcd3, Smtnl2, Snap91,
Snph, Snta1, Snx11, Snx32, Sort1, Sost, Sostdc1, Sowahc, Sowahd, Sox18, Sox7, Spag16, Spag5, Spag6, Sparcl1, Specc1l, Speg, Spink8, Spns2, Spns3, Spock2, Spryd3, Sptbn2, Srgap3, Srl,
Srpk2, Srxn1, St14, St3gal1, St3gal2, St3gal4, St3gal5, St6galnac6, Stap1, Stc1, Steap2, Stim1, Stk39, Stn1, Stom, Stoml1, Stxbp1, Sulf2, Sult1a1, Surf6, Susd1, Susd4, Sv2a, Svbp, Svopl,
Synpo, Syt17, Syt2, Syt5, Tacc1, Taf5l, Tagln, Tagln2, Tamm41, Tanc1, Taok2, Tarm1, Tax1bp3, Tbc1d14, Tbc1d2, Tbc1d24, Tbxa2r, Tcea2, Tcf19, Tchhl1, Tead2, Tecr, Tecta, Tedc1, Telo2,
Tent5b, Tfap2a, Tfap2b, Tfap2e, Tfeb, Tfpi2, Tg, Tgfb1i1, Thbd, Thbs1, Thbs4, Them6, Thsd4, Tie1, Timp4, Tjp3, Tkt, Tle2, Tle4, Tle5, Tle6, Tm4sf1, Tm6sf2, Tmc7, Tmed6,
Tmem101, Tmem108, Tmem138, Tmem150c, Tmem151a, Tmem164, Tmem184b, Tmem200b, Tmem213, Tmem218, Tmem38a, Tmem43, Tmem54, Tmem63a, Tmem63b, Tmem88, Tmem97, Tmprss2, Tmprss4, Tmprss6, Tmtc1, Tnk2, Tpbg, Tpm2, Traf2,
Trh, Trim36, Trp53i13, Trpm4, Trpm6, Trpv5, Trpv6, Tshr, Tspan1, Tspan14, Tspan15, Tspan2, Tspan33, Tspan7, Tspan8, Ttyh3, Tyro3, Ucp2, Unc13a, Unc13b, Unc45a, Uroc1, Utp20, Vac14, Vamp2,
Vav3, Vegfb, Vegfd, Vgll4, Vps37b, Vps37c, Vstm2a, Vtn, Vwa3a, Vwf, Wdr41, Wdr54, Wdr6, Wfdc1, Wfdc2, Wiz, Wnk1, Wnk4, Wnt10a, Xpnpep2, Xtbd1, Ybx2, Ybx3, Zbtb47, Zc3h10,
Zc3h11a, Zdhhc13, Zdhhc15, Zdhhc23, Zfp219, Zfp385a, Zfp385b, Zfp467, Zfp513, Zfp523, Zfp574, Zfp579, Zfp647, Zfp687, Zfp746, Zfp865, Zfpm1, Zfyve27, ZNF777, Zyx

Down-regulated or lower (1318):
2900026A02Rik, A1cf, Aacs, Aasdhppt, Abcb7, Abcg2, Abhd14a, Abhd18, Abhd2, Abhd3, Abhd5, Abtb3, Acad9, Acadm, Acads, Acat1, Acbd5, Ace, Acot12, Acox1, Acsm3, Actl6a, Actr10, Acy1, Acy3,
Acyp2, Adam9, Adgrl2, ADH1C, Adhfe1, Adnp2, Adrb2, Adrm1, Afap1l1, Afdn, Afmid, Agps, Agtpbp1, Ahcyl2, Ahsa1, Aifm1, Aifm3, Akap9, Akr1b1, Akr1e1, Aldh8a1, Alg9, Alkbh8, Amacr, Amot,
Amz2, Anapc1, Angptl7, Ankib1, Ankrd42, Ankrd65, Anks1b, Anxa13, Apbb2, Apoh, Apool, Aqp4, Arap2, Arcn1, Arfgap3, Arfgef1, Arhgap10, Arhgap29, Arhgap32, Arhgap42, Arhgef12, Arhgef39, Arl4a, Arl6, Arl5a,
Arl8b, Arpp19, Asah2, Asap3, Asb9, Ascc3, Aspdh, Aspg, Aspscr1, Astn1, Asxl3, Atg3, Atosa, Atp11a, Atp13a3, Atp2a2, Atp2c1, Atp6v0a2, Atp7b, Atpsckmt, Atrnl1, Atxn10, Atxn7l1, Azgp1, B4galt5,
Bbs7, Bcap31, Bccip, Bco2, Bcs1l, Bdh1, Bend3, Bend5, Bet1, Bicdl1, Bicral, Bid, Blmh, Bltp2, Bmi1, Bphl, Bpnt2, Braf, Brcc3, Brdt, Bsdc1, Btaf1, Btnl9, C1d, C1galt1,
C1galt1c1, C1qtnf3, C8a, Ca4, Cacybp, Cadm1, Calr, Canx, Capn7, Caprin1, Capza1, Cars2, Casd1, Cblc, Cbs, Ccdc152, Ccdc181, Ccdc43, Ccdc47, Ccdc6, Ccdc66, Ccdc91, Cckar, Ccno, Ccpg1,
Ccser1, Cct2, Cct3, Cct4, Cct5, Cct6a, Cct8, Ccz1, Cd164, Cd55, Cda, Cdc16, Cdc42bpa, Cdc42se1, Cdc50a, Cdcp1, Cecr2, Cep126, Cep295, Cep85l, Cers5, Cert1, Cetn3, Cfb, Cfdp1,
Cflar, Chd3, Chdh, Chid1, Chm, Chmp2b, Chmp3, Chpt1, Chrd, Chrdl1, Chst11, Chst3, Chst7, Chuk, Cibar1, Cirsr, Clcn4, Cldn10, Clic4, Clip2, Clip4, Clock, Clptm1l, Clpx, Clstn1,
Clta, Cltc, Cltrn, Cluh, Cmas, Cmbl, Cmc4, Cmip, Cmtm6, Cndp2, Cnot11, Cnot6, CNTNAP5, Coasy, Col19a1, Col4a3, Col4a4, Commd10, Commd8, Copb1, Copb2, Coprs, Cops2, Coq3, Coq4,
Coro6, Cox15, Cpa6, Cpe, Cpox, Cpq, Cr1l, Crip2, Crot, Crtap, Csad, Csnk1a1, Csnk2a1, Csnk2a2, Ctbs, Ctdspl, Ctnnb1, Ctps2, Ctr9, Ctxn3, Cul1, Cul2, Cul3, Cul5, Cutc,
Cux1, Cwf19l2, Cyb561, Cyb5a, Cyb5b, Cyb5d2, Cyld, Cyp2e1, Cyp4b1, Cyp51, Cyp7b1, D2hgdh, Dars1, Dbt, Dcaf13, Dclk2, Dctn4, Ddah1, Ddx1, Ddx24, Ddx27, Ddx3x, Ddx4, Ddx41, Ddx52,
Degs1, Degs2, Dennd3, Derl1, Derl2, Dgkg, Dhcr24, Dhrs1, Dhx15, Dhx29, Dhx30, Dhx40, Dipk1a, Dis3, Dis3l, Disp2, Dlg1, Dll4, Dnah9, Dnaja1, Dnaja4, Dnajb11, Dnajb12, Dnajb6, Dnajc1,
Dnajc13, Dnajc22, Dnajc3, Dnph1, Dpp8, Drosha, Dusp22, Dusp4, Dynlt3, Dyrk2, E2f5, Ebag9, Ece1, Echdc3, Ecpas, Eddm3b, Edem1, Edem2, Edem3, Edil3, Efr3a, Ehhadh, Eid2, Eif1ax, Eif2s1,
Eif2s2, Eif3a, Eif3b, Eif3e, Eif4b, Eif4g3, Eif5, Eif5b, Elp2, Eml5, Enox2, Entr1, Eogt, Eomes, Ephx2, Eprs1, Eps15, Erbb3, Erbin, Erc1, Erc2, Ercc4, Ergic1, Ergic2, Eri1,
Eri2, Erich4, Erich6b, Erlin2, Ero1b, Erp29, Erp44, Esm1, Esr1, Esrp2, Etf1, Etfbkmt, Etv1, Evc, Exoc4, Exoc6, Ext1, Ezh1, Fads2, Fads3, Faf1, Fah, Fam120c, Fam185a, Fam50a,
Fam8a1, Fam98b, Far1, Fars2, Farsb, Fastkd2, Fbf1, Fbxl2, Fbxl3, Fbxl4, Fbxl5, Fbxo25, Fbxo4, Fbxo7, Fbxo8, Fbxw11, Fcamr, Fcho2, Ffar3, Fgf1, Fhl1, Fkbp2, Fktn, Fmn1, Fmo5,
Fras1, Frem2, Frg1, Frzb, Fto, Fut8, G3bp1, Gabpa, Gabrb3, Galc, Galns, Galnt1, Galnt2, Galnt7, Gart, Gas2, Gatad1, Gatb, Gbf1, Gcc2, Gclm, Gcnt1, Gcnt2, Gdi2, Gfer,
Gfm1, Gfm2, Gfpt1, Gfra1, Ggact, Ggct, Ggcx, Ghrl, Gipc2, Glb1, Glb1l, Gle1, Glg1, Glmp, Glt1d1, Glyr1, Gmcl1, Gmpr, Gmps, Gna13, Gnaq, Gnl3l, Gnpat, Golga4, Golga7,
Golgb1, Golim4, Golm2, Gorasp1, Gorasp2, Gpalpp1, Gpam, Gpatch2, Gpbp1l1, Gpc4, Gphn, Gpr137b, Gpr155, Gpr179, Gramd4, Grhpr, Grpel2, Grtp1, Gsdme, Gspt1, Gstz1, Gtf2h4, Gucd1, H1f4, H2ac19,
H3c13, Haao, Hacd2, Hapln1, Harbi1, Hars1, Hbp1, Hbs1l, Hdlbp, Heca, Hemk2, Herc4, Hexb, Hibadh, Hltf, Hmgb3, Hmgxb4, Hnf4g, Hnrnpa2b1, Hnrnpa3, Hnrnpc, Hnrnpk, Hnrnpr, Hpn, Hprt1,
Hps3, Hps5, Hs6st2, Hsd11b1, Hsd17b11, Hsd17b2, Hsf2bp, Hsp90aa1, Hsp90ab1, Hsp90b1, Hspa13, Hspa4, Hspa4l, Hspd1, Hspe1, Htatip2, Htra1, Hunk, Hus1, Hykk, Hyou1, Iars2, Ide, Idi1, Ido2,
Ift122, Ift57, Ift81, Ift88, Igf2bp1, Igfbp3, Ik, Il11ra1, Il13ra1, Il17ra, Il34, Il6st, Inmt, Inpp1, Inpp5f, Invs, Ipmk, Ipo4, Ipo7, Ipo8, Ipp, Irak1, Ireb2, Irf3, Irf5,
Irf6, Itfg1, Itih1, Itih2, Itih5, Itpk1, Itpripl1, Ivd, Jak1, Jak2, Josd1, Kat2b, Kcnj15, Kcnj8, Khdrbs3, Mpp1, Kif5a, Kif5b, Kl, Klc4, Klhdc10, Klhl2, Klhl22, Klhl24, Krt10,
Ksr2, Lactb, Lactb2, Lama1, Lamp2, Lap3, Larp4b, Lcmt2, Ldhd, Lgals8, Lhx2, Lias, Lig3, Lims1, Lman2, Lman2l, Lmbrd2, Lpgat1, Lpl, Lrp11, Lrp2, Lrpap1, Lrrc15, Lrrc28, Lrrc75b,
Lrrc8b, Lrrc8d, Lrrk2, Ltap1, Ltn1, Ltv1, Lypla1, Lyrm2, Lyrm4, Lztfl1, Lztr1, M6pr, Macrod2, Mafk, Magohb, Magt1, Maip1, Man1b1, Map10, Map2k5, Map3k13, Map3k15, Map3k4, Map3k7cl, Mapda,
Mapt, Marchf2, Marchf6, Marchf8, Mark3, Masp2, Mast2, Mat2a, Pcm1, Mbd2, Mbnl2, Mboat7, Mccc1, Med14, Med28, Memo1, Mep1a, Mep1b, Mesd, Metap1, Metap2, Mettl16, Mfap3l, Mfhas1, Mfsd2a,
Mia3, Mib1, Micu2, Mien1, Mindy1, Mindy3, Mipep, Misp3, Mlec, Mlh3, Mllt3, Mlxipl, Mme, Mn1, Mob1b, Mob3b, Mob4, Mocos, Mogat1, Morc4, Mov10, Mpdz, Mpg, Mphosph10, Mpped2,
Mpst, Mpv17l, Mrnip, Mro, Mrpl19, Mrpl39, Mrpl44, Mrpl50, Mrps22, Mrps7, Mrrf, Mrs2, Msh6, Mtfr1, Mtif2, Mtif3, Mtmr12, Mtmr2, Mto1, Mtor, Mtpap, Mtres1, Mtrex, Myh7b, Mylk3,
Myo15b, Myo5a, Myo5b, Myom3, Myorg, N4bp2l1, Naa15, Naa50, Naaladl2, Nab1, Nadk, Naglu, Nap1l1, Nars1, Naxd, Nbas, Ncbp1, Nceh1, Nckap1, Ncor1, Drg1, Nek7, Nelfb, Neurog2, Nfia,
Nfs1, Ngly1, Nherf4, Nhlrc2, Nhp2, Nim1k, Nipa2, Nit1, Nkx2-6, Nln, Nlrc4, Nlrx1, Nme7, Nmt1, Nol8, Notum, Npepl1, Nploc4, Npm3, Npr3, Nr3c1, Nrdc, Hrg, Nrxn2, Nsa2,
Nsd2, Nsfl1c, Nt5c3, Nt5dc1, Nt5dc2, Nt5e, Ntn1, Ntng1, Nub1, Nucb2, Nucks1, Nudcd1, Nudt12, Numa1, Nvl, Nwd2, Nxpe3, Ocln, Odc1, Oga, Opa1, Orc3, Orc4, Os9, Osbpl3,
Osbpl5, Osbpl8, Ovol1, Oxct1, Oxr1, Oxsm, P4ha1, P4hb, Pa2g4, Pacc1, Pafah1b1, Paip1, Pals2, Pank1, Papola, Pard3, Patj, Pbrm1, Pcca, Pcdh1, Pcdh17, Pcmtd1, Pcnp, Pcyox1l, Pde6a,
Pde9a, Pdgfd, Pdia3, Pdia4, Pdia5, Pdia6, Pdk3, Pdss1, Pdss2, Pdxdc1, Pdzrn3, Pecr, Pes1, Pex11g, Pex3, Pex5l, Pfdn2, Pgam5, Ggt1, Pgm3, Phkb, Pi4ka, Pigk, Pik3r4, Pikfyve,
Pip4p2, Pitpnb, Pkn1, Pknox1, Pkp2, Pla2g6, Plaa, Plau, Plcxd2, Plekhb2, Plekhf2, Plxdc2, Pmepa1, Pmpca, Pmpcb, Pnp, Pnpla3, Pnpla6, Pnpt1, Pnrc2, Podn, Polg, Polr1a, Polr1f, Polr2k,
Pop1, Pou3f4, Ppa2, Ppic, Ppid, Ppie, Ppm1l, Ppm1m, Ppp1r16a, Ppp1r21, Ppp3ca, Ppt2, Prdx1, Prepl, Prex1, Prex2, Prkce, Prkcsh, Prkd3, Proc, Prok1, Prorp, Prpf40a, Prpf8, Prxl2a,
Psma3, Psma4, Psma5, Psmb7, Psmc2, Psmc4, Psmc5, Psmc6, Psmd1, Psmd11, Psmd12, Psmd14, Psmd2, Psmd4, Psmd6, Psme4, Ptcd3, Ptges3, Ptgr3, Ptk2b, Ptpn3, Ptpn4, Ptpra, Pum2, Pus1,
Pxylp1, Pyroxd1, R3hdm1, Rab10, Rab11fip3, Rab11fip5, Rab18, Rab2a, Rab38, Rab3ip, Rabggta, Rad23b, Rala, Ralgapa1, Ralgapb, Ralgps2, Ranbp2, Rap1a, Rars1, Rars2, Rbbp4, Rbm28, Rbm42, Rbm45, Rbm47,
Rcl1, Rdh10, Rdh14, Rdh5, Rdx, Reep5, Reps2, Rer1, Retreg3, Rfesd, Rgl1, Rgs12, Rhebl1, Rhov, Rims2, Riox2, Rnf11, Rnf138, Rnf141, Rnf145, Rnf152, Rnf167, Rnf217, Rnf24, Rnft1,
Rnmt, Rnpep, Rnpepl1, Robo3, Rock1, Rpap2, Rpap3, Rpe, Rpf1, Rpl10, Rpl15, Rpl36al, Rpn1, Rpn2, Rpp40, Rps27a, Rps6, Rreb1, Rrs1, Rtcb, Rtn4ip1, Samd8, Samd9l, Sap30, Satb2,
Sbno1, Cd36, Scfd1, Scgb1c1, Scrn3, Sdf4, Sdr39u1, Sec11a, Sec14l3, Sec23a, Sec63, Secisbp2l, Seh1l, Sel1l, Sel1l3, Selenof, Selenok, Selenop, Selenot, Senp6, Serbp1, Serinc1, Serp1, Serpinf2, Setd3,
Sf3b1, Sft2d1, Sfxn5, Sgcb, Sgms1, Sh3gl2, Sh3glb1, Shoc1, Sipa1l1, Skic2, Skic3, Slc12a2, Slc16a2, Slc17a1, Slc17a3, Slc1a1, Slc1a4, Slc22a2, Slc22a6, Slc22a7, Slc25a21, Slc27a2, Slc30a2, Slc30a4, Slc30a5,
Slc30a9, Slc33a1, Slc33a2, Slc35a3, Slc35d2, Slc38a10, Slc39a10, Slc39a8, Slc44a4, Slc46a1, Slc46a3, Slc52a2, SLC5A4, Slc67a1, Slc6a15, Slc6a20b, Slc6a4, Slc6a9, Slc7a13, Slc9a6, Slc9a8, Slc9d1, Slco3a1, Slmap, Sltm,
Smarca2, Smarcd1, Smc1a, Smc4, Smc5, Smim10l2a, Smim15, Smim19, Smo, Smpd2, Smpdl3a, Smu1, Smurf2, Snap29, Snd1, Snrnp200, Snrpd3, Snrpn, Sntg2, Snx13, Snx18, Snx2, Snx27, Snx29, Snx31,
Snx9, Sod1, Sox2, Spag9, Spast, Spats2, Spats2l, Spcs1, Spcs2, Spice1, Spop, Sppl2a, Spryd7, Spsb2, Sptlc1, Sqstm1, Srbd1, Srd5a2, Srp19, Srp72, Srp9, Srpk1, Srpra, Srr, Ssb,
Ssbp1, Ssr1, Ssr3, Ssx2ip, St6galnac2, St8sia1, Stag2, Stat6, Stbd1, Stip1, Stpg3, Strbp, Strn, Stt3a, Stx16, Stx18, Stx7, Stxbp3, Suco, Sufu, Sugct, Sugt1, Sumf1, Sun3, Supt16,
Susd2, Suz12, Syn3, Synrg, Sypl1, Tango2, Taok1, Tars2, Tasor, Tasp1, Tax1bp1, Tbc1d13, Tbc1d19, Tbc1d5, Tbcel, Tc2n, Tcaim, Me1, Tcn2, Tcp1, Tdrd7, Tent2, Tent5a, Terf1, Tgfbrap1,
Tgm1, Tgm7, Thada, Thoc3, Thoc7, Thrb, Thtpa, Timp3, Tlcd2, Tlcd4, Tlk1, Tm9sf1, Tm9sf3, Tmed7, Tmem120a, Tmem120b, Tmem125, Tmem144, Tmem150a, Tmem167, Tmem169, Tmem176a, Tmem178, Tmem183a, Tmem229a,
Tmem237, Tmem26, Tmem33, Tmem51, Tmem59, Tmem64, Tmem9b, Tmf1, Tmigd1, Tmprss9, Tmx1, Tmx3, Tnfsf10, Tomm70a, Top1mt, Tox4, Tpk1, Tram1, Trappc8, Trdn, Trim11, Trim23, Trim37, Trim63, Trip12,
Trip4, Trit1, Trpv4, Tsfm, Tsga10, Tst, Tstd2, Ttbk2, Ttc27, Tti1, Tusc2, Tusc3, Twf1, Txnl1, Txnl4a, Txnrd2, U2af1, Uba5, Ubap1, Ube2b, Ube2q2, Ube2v2, Ube3a, Ube3c, Ube4a,
Ubiad1, Ubqln1, Ubr2, Ubr3, Ubr4, Ubxn4, Ubxn8, Ufm1, Ugcg, Uggt1, Ugt3a1, Upf3a, Uprt, Uri1, Uros, Uso1, Usp1, Usp14, Usp15, Usp16, Usp20, Usp24, Usp32, Usp33, Usp4,
Usp47, Usp5, Usp7, Usp8, Usp9x, Utp11, Vangl1, Vcp, Veph1, Vill, Virma, Vkorc1l1, Vma21, Vps26b, Vps35, Vps37a, Vps41, Vps4a, Vps50, Vps54, Vps8, Vrk2, Vwa1, Wapl, Washc4,
Wdpcp, Wdr11, Wdr31, Wdr55, Wdr81, Wdtc1, Whamm, Wipi2, Wwp1, Xpa, Xpo4, Xpr1, Xylt1, Yars2, Ybx1, Yipf3, Yipf5, Yme1l1, Ywhaz, Zbtb20, Zbtb44, Zbtb8os, Zdhhc2, Zdhhc3, Zfp2,
Zfp367, Zfp422, Zfp518a, Zfp518b, Zfp641, Zfp706, Zfp830, Zfyve1, Zhx2, Zkscan1, Zmpste24, Zmym6, ZNF221, ZNF324, Znhit6, Znrf2, Zpld1, Zrsr2

Set: GSE228727 2 V 1 DAPAGLIFLOZIN MOUSE
Study: GSE228727
